Organism: Rattus norvegicus
Source: Enrichr library DrugMatrix
Set type: genes differentially expressed in rat or human cells and tissues after a compound
Resource: https://ntp.niehs.nih.gov/drugmatrix/

Up-regulated or higher (344):
Hpgd, Pnrc1, Macroh2a1, Rps3a, Acp5, Umod, Washc3, Gclm, UGT1A6, Stradb, Ywhae, Wdr1, Dpp7, Ivns1abp, Ndel1, H1f0, Ndrg1, Lyz2, Grpel1, Slco1a1, Stt3b, Rpl35a, Anxa1, Hbs1l, Kdelr2,
Creg1, Agxt2, Cryab, Aadat, Gal, Bsg, Slc38a3, Farsb, Cdv3l1, Pck1, Cr1l, Ybx1, Ndufa5, Lrp2, Rap1gap, Trappc2, Sub1, Calm3, Tsc22d4, Adss2, Cndp1, Rfc1, Ankrd13c, Acadvl, Hibadh,
Prdx1, Txnip, Son, Tm9sf1, Ctsl, Spp1, Npc2, Fkbp1a, Anapc5, Lrpap1, Rnf19a, Zfp746, Chmp6, Psma2, Ak3, Wbp1l, Fuca1, Tpt1, Ndufs2, Slc25a30, Mdh2, Hrk, Apcs, Napa, Cnn3,
Imp4, Acta2, Gc, Araf, Glyatl2, Mgp, Gng13, Ndufb8, Kank1, Prdx2, Eef2, Urod, Dis3l, Sult1c2a, Cldn3, Rpl6, Tceal8, Sae1, Septin4, Ndufa10l1, Aspg, Vps29, Dlat, Rack1, Zwint,
Xylb, Vegfa, Etnk1, Ifrd1, Rraga, Gdi2, Immt, Npm1, Cela1, Abhd17c, Rpl32, Snrpel1, Esd, Hnrnpk, Dao, Adra1b, Slc25a33, Ca2, Snx5, Btf3, Rdh16, Fxyd2, Clcnka, Aifm1, Cltc,
Bach1, Mpst, LOC685548, Mapk6, Glul, Ndufb7, Crem, Srbd1, Slc22a2, Psmc1, Trak1, Tsc22d1, Gsta2, Rps5, Wls, Dusp7, Dynll1, Eps8, Vmp1, Pacsin2, Mrps7, Loxl1, Btg2, Herpud1, Pcbp1,
Cebpd, Ssrp1, Tspan12, Stn1, Picalm, Ube2b, Akr7a3, Ppp2ca, Itprid2, Nptn, Pabir1, Yipf5, Rps10, Ephx2, C1qa, Ccz1, Rpsa, Gnptg, Tsc22d3, Tmem51, Cth, Fcgrt, Ethe1, Sdcbp, Bckdhb,
Calm2, Nedd8, Zfx, Mtarc2, Lmcd1, Laptm4b, Ndufa3, Chpt1, Tgoln2, Mdh1, Atp6v1a, Rps8, Fth1, Ccn2, Derl1, C1qbp, Rwdd4, Srsf5, Mfn2, Scn1b, Retreg1, Nme2, Akr1a1, Arid2, Clta,
Sypl1, Id2, Sod1, Tpm4, Tmem176a, Atp2b1, Csrp1, Slc22a12, Uqcrh, Pnrc2, Gstp1, Ezr, Ctsh, Cdo1, Ndfip1, Gclc, Stx7, Acyp1, Ninj1, Hypk, Ppfibp1, RGD1561181, Cox5a, Tmbim6, Dync1i2,
Eif5, Zfp36, Plod2, Slc25a10, Rpl29, Gadd45a, Fam120a, Tmem252, Gpm6a, Arl2bp, RGD1564906, Ak4, Mrps30, Hprt1, Tagln2, Msmo1, Pex5, Ndufs6, Cxxc5, Cdc42, Prlr, Timm8a1, Mtmr11, Ddi2, Cox18,
Acss2, Crym, Rab29, Tmem185a, Pgam1, Atp5f1c, Mtch2, Rnasek, Gss, Decr1, Trmt2a, Vim, Tmed9, Nherf1, Ptgds, Snrpb, Spns1, Cnot2, Rheb, Trap1, Ssb, Psme1, Mif, Atp5f1a, Gatm,
Pttg1ip, LOC302085, Fbxo9, Tuba1b, Ibsp, Aldh6a1, Atp5mf, Dpp4, Ppp1r1b, Arf4, Rnf128, Mxd4, Depp1, Enpep, Aqp7, Cdc50a, Fh, Pebp1, LOC103690178, Stmn1, Idh3g, LOC690109, Ldhal1, Timm23, Slc45a3,
Slc7a12, Cycs, Rnls, Kiaa1191, Tomm20, Uqcrc2, Ppp1cc, Ifngr1, Tmub1, Dnaja2, Sult1a1, Mrpl28, Zfp354a, Arl8b, Smad5, Psma6, Ap2m1, Rin2, Tfrc, Atp6ap2, Epcam, Ldhb, Ppp2cb, Abt1, Osgin1,
Klf9, Pts, Gamt, Cfl1, Per1, Resf1, Cib1, Spp2, Tff3, Pdlim4, Atp6v1f, Pgcka1, Ces1c, Pdk2, Dcn, Irf2bpl, Ppp1r1a, Rps20, Lamtor2

Down-regulated or lower (256):
Acaa2, Acadm, Acsl3, Acsm2, Actl6a, Acy1, Adora3, Anapc2, Anpep, Appbp2, Arpin, Asxl1, Atp1b1, Atp5mc1, Atp5mc3, Atp6v0b, Atp6v1c1, Baat, Babam2, Banf1, Bdh2, Bkgd, Bloc1s2, Bnip3l, Bola3,
Bri3, C13h1orf115, C18h18orf32, Calb1, Calml4, Canx, Capn15, Cbs, Cbx6, Ccdc126, Ccl2, Cd74, Cggbp1, Chst10, Ciapin1, Cisd1, Clk2, Clk4, Cltrn, Cmbl, Cmpk1, Coa5, Col4a5, Comt, Coprs,
Cops4, Copz1, Cox14, Cox7a2l, Cox7b, Cpt1a, Cryz, Cstb, Ctdsp1, Cx3cl1, Cxcl12, Cyp2e1, Dapk1, Dcxr, Defb1, Dnpep, Dram2, Dusp2, Eci3, Eef1b2, Eif2s1, Eif4g2, Emc10, Espn, Faap24,
Fads1, Fam98a, Fibp, Flna, Fmc1, Furin, G0s2, Galnt11, Gatad1, Gchfr, Get4, Ggh, Glod5, Golga5, Grhpr, Gstt3, Hadh, Hao2, Hexa, Hmga2, Hrg, Hsd11b2, Hspe1, Iah1, Id3,
Igfbp5, Inhbe, Inmt, Isoc2b, Jun, Kcna2, Kctd6, Kgd4, Khk, Kifc1, Kmt2b, Krt7, LOC100125365, Macrod1, Maf, Mag, Manba, Mavs, Mcee, Mcrip2, Mesd, Mgat3, Micos10, Mllt6, Mmp2,
Mpc1, Mrpl11, Mrpl15, Mrpl16, Mrps23, Mrps33, Mrps5, Msrb1, Mtmr6, Nap1l4, Napg, Ndufaf8, Ndufb11, Nit1, Nit2, Nlgn2, Nptxr, Nr2f6, Nrep, Oxa1l, Pah, Papss1, Pbld1, Pdcd6ip, Pecr,
Perp, Pfdn1, Phb2, Phpt1, Pitpnb, Pklr, Plpbp, Podxl, Popdc2, Ppp4r3a, Prodh2, Prph, Prpsap2, Psma5, Psmb3, Psmb7, Psmc2, Psmd4, Psme4, Psph, Ptges2, Rai14, Rangrf, Rarres2, Rbp1,
Ren, Rere, Retsat, Rhoc, Rida, Rmnd5a, Rnaset2, Rnf10, Rpl10, Rpl10a, Rpl12, Rpl23, Rpl39, Rps11, Rps15, Rps19, Rrp7a, S100a16, Samm50, Sars1, Sat2, Scn4a, Scoc, Sdhb, Sec24b,
Selenbp1, Selenof, Selenop, Serf2, Sert1, Sertad1, Sf3b2, Slc19a1, Slc22a18, Slc35b4, Slc3a1, Slc3a2, Slc6a18, Slc6a8, Slpi, Smagp, Snx6, Sostdc1, Sparc, Sptbn1, Stmp1, Dst, Tacr1, Tbca, Tbce,
Thada, Thnsl2, Timm10, Timm13, Tmed7, Tmem126a, Tmem134, Tmem147, Tmem14c, Tmem256, Tmem41a, Tns1, Tpcn1, Trim32, Tst, Tubb4b, Txn1, Txndc15, Uap1l1, Ubl3, Ugdh, Upb1, Upf3b, Use1, Uso1,
Vdac2, Wdr83os, Wfdc2, Yrdc, Zfp36l1, Zfp36l2

Gene list: Diclofenac-3.5 mg/kg in Corn Oil-Rat-Kidney-3d
